Organism: Homo sapiens
Source: CM4AI KOLF21J CRISPRi Gene Perturbation Atlas, Harmonizome

Up-regulated genes (220):
AADAT, ACY3, AGAP2, AIPL1, AJM1, AKR7L, ANGPTL3, ANGPTL8, ANKRD22, ANKRD36, APOBEC3G, APOL1, AQP10, ASCL1, ASPA, ATP1A1, B4GALNT2, BACH1, BBOF1, BCL11A, BSX, BTNL2, C1GALT1C1L, C2CD4D, C2orf66,
C7orf33, C8orf74, CACNG3, CALML6, CAMK2G, CBLN1, CCDC120, CCDC27, CCDC83, CCL17, CD27, CD274, CDH10, CDH22, CEACAM6, CEMP1, CGA, CLCNKA, CLEC20A, COPZ2, CSNK2A2IP, CST7, CTAGE9, CTSL, DDX53,
DENND10, DES, DNAJB2, DTWD1, DUSP13B, DUXB, DYNLT4, EDN3, ELOC, EMP1, EMX2, ENTPD3, EPPIN, EPX, ESRP1, EXOC1L, EXOC5, EZHIP, FBRSL1, FETUB, FIBIN, FNDC8, FRG2C, GABRB1, GALNT5,
GALR2, GATA4, GCM2, GIMAP4, GLOD5, GP2, GP6, GPANK1, GPR12, GPR35, GPR52, GPR75, GPX8, GRP, GTSF1, H2BC14, H3C13, HACD3, HAUS6, HP1BP3, HPR, HYAL4, IL2RA, IL7R, IRF5,
IRX5, ITGB2, KCNE1, KIAA0753, KLK3, LHX5, LIPK, LMNB2, LMOD2, LOC124903233, LOXL1, LRP2BP, LRRC61, LRRC74B, LTB, LYZL6, MAP3K19, MASP1, MDC1, MEIG1, MEIKIN, MISP, MLC1, MS4A12, MTMR4,
MUC17, MYLK2, MYOC, MYOM3, NOP10, NOTCH2NLB, NPIPB8, NSG1, NUTM2F, OR2G6, OR2T8, OR4D9, OR52H1, OR9A4, OR9H1, PAGE2B, PAX4, PCDHGA11, PCDHGA2, PCDHGC3, PEAR1, PGA5, PHGR1, PIWIL1, PLCXD1,
PLD4, PPP1R14C, PRSS8, PSMG1, PTGER1, PTTG2, QRFPR, RAB27B, RACGAP1, RAD54B, RAD9B, RASSF4, RFPL3, RGS4, RHOBTB3, RIMBP2, RIPOR1, RORC, RPSA2, SCG2, SDSL, SHOX2, SIGLEC7, SIRPB1, SLC10A5,
SLC10A6, SLC36A3, SMCO3, SNX24, SNX29, SPAAR, SPDYC, SPDYE4, SPDYE8, SPEM1, SPI1, SPPL3, SRMS, SYNGR2, SYTL4, TARM1, TAS2R31, TDRD15, TELO2, THG1L, TIGD7, TLR5, TMEM271, TMEM273, TMEM72,
TMIGD1, TNFRSF6B, TRPV6, TSPAN11, TSPAN32, TTC4, TTLL13, TUBB8, UBL4B, UPP2, USO1, VTCN1, VTI1A, XCL2, ZBED3, ZFHX3, ZNF276, ZNF441, ZNF474, ZNF534

Silenced gene: TNRC6C
